# Setd1a (DataSet_11_293)

Organism: Mus musculus
Source: KnockTF
Method: differential expression after knockdown or knockout of a transcription factor or cofactor; direction is not given

Most changed genes, in the source's order (500):
Gbp10, Uty, Eif2s3y, Zfp457, Mettl21c, Cnr1, Gdpd3, Calca, Perp, Aass, Tgm4, Myo1a, Gbp2, Gbp4, Epha6, Pcdha4, Kif7, Osmr, Slc16a3, Ttc16, Scn5a, Ccna1, Reps2, Rsph1, Fgf2,
Scel, Gm21586, B3gat1, Irf6, Zfp72, Il7r, Gabrr3, Eps8l2, Eif4ebp3, Fxyd7, Bfsp1, Frk, Cdh9, Tmem106a, Slc35f3, Ntn1, Mt3, Crlf2, Lmo3, Wfdc1, Col4a3, Tgfbr3, Thbd, Pcdha10, Ifi27l2a,
Galnt14, Cd72, Dmrtc1a, Lrrc63, Epha1, Islr, Kndc1, Ccm2l, Lrrc23, Rasef, Aqp4, Tmem26, Filip1, Trhde, Cyb5r2, Alx4, Cfap144, Prnd, Abcc4, Fgf22, Luzp2, C1ql4, Slc15a2, Lrrc3b, Tmem117,
Nyx, Ppfia4, Chml, Fgf5, Pcdha11, Paqr5, Pcdha7, Wnt9a, Manea, Hnf4g, Trim34b, Sgsh, D3Ertd751e, Batf3, Bche, Ramp1, Slc7a3, Zfp518a, Elovl7, Aox1, Slc24a3, Zfp758, Rdm1, Nfatc2, Znf41-ps,
Gpr20, Ncam2, Sphkap, Cacna1b, Fndc8, Kbtbd8, Rex2, Hepacam2, Alox12b, Aebp1, Angpt1, Ptgis, Steap3, Hck, Mybphl, Pah, Pnma1, Fggy, Plg, Npr3, Ccno, Crip1, Coxfa4l2, Gpr34, Shroom1,
Or8g4, Aldh1l1, Abca1, Arhgap8, Slitrk6, Cldn19, Cnpy1, Fgl2, Fmo5, Cacng1, Lrguk, Zfp619, Rgs11, Mpped1, Fam124a, Ckm, Rps19-ps3, Ccr2, Slc24a4, Pcdhac1, Grm5, Npy, Tnfrsf4, Cnr2, Slc40a1,
Smarca1, Zfp109, Cdh1, Adamts6, Or13c7c, Kdm6a, Pcdha8, Acot1, Ak4, Zfp711, Rs1, Edil3, Lypla1, Ccdc175, Fut4, Abca13, H2-Q6, Acsl4, Chm, Nmu, Aqp11, Slc18a3, Gpx3, Foxd2, Birc3,
Ifitm10, Dynlrb2, Tesc, Top2b, Pdk1, Slc3a1, Prr16, Kcnj3, Zfp81, Fut9, Zfp958, Fkbp1a, Tsx, Pkia, Lysmd3, Mapk13, Pcdha6, Zfp455, Krt24, Plbd1, Kctd12, Hmgcll1, Cbs, Dnali1, Zhx1,
Pabpc5, Chst5, Zfp37, Pdgfa, Lrrtm4, Slc4a1, Ptprb, Acvr2a, Trp53inp1, Nefh, Pik3cd, Mgat4c, Robo2, Pltp, Iqcg, St6galnac5, Eya1, Nup62cl, Maff, Pxmp2, Zfp40, Rnf125, Stat4, Ltbp4, Phf6,
Stxbp5, Esco1, Zfp280d, Gp1ba, Igf2r, Ager, Kcnma1, Zfp943, Map2, Dmrta1, Lrrtm2, Zfp946, Ecel1, Lipo1, Klf5, Pcdhgb8, Shoc2, C1ql3, Foxs1, Ormdl2, Trim29, Enkur, Lck, Mafa, Zbtb6,
Zfp760, Cpeb4, Zbtb41, Gbp7, Rgr, Neurod4, Gprc5b, Guca1b, Erbb4, Edn1, Pdzrn4, Clvs1, Rhbdl1, Impg2, Brwd3, Cacnb4, Zmym2, Zfp960, Tecrl, Cngb3, Dzip3, Hivep2, Col16a1, Onecut1, Acaa1b,
Kcnip4, Adam4, Man1a, Tfap2e, Bmper, Vwc2l, Glt8d2, Ptchd4, Zfp120, Ccl28, Gm10509, Tuba1c, Parp14, Gabra2, Ttc29, Ifit1, Egr1, Rab8b, Gje1, Svip, Pla2g4a, Cpne2, Adamts9, Tagap, Prr18,
Krt19, Or4a27, Dio2, Hook1, Prph, Yars1, Exoc5, Pcdha12, Akap7, Ablim1, Rgs9bp, Ccnb2, Tyrp1, Zfp953, Btla, Noxred1, Ccng1, Gprin3, Dusp15, Unc5b, Adrb2, Rfx2, Zfp493, Cntn3, Bmi1,
Olfml2a, Dmbx1, Gsc, Ythdf3, Ireb2, Prss56, Cenpm, Nt5e, Col20a1, Asb2, Gpr82, Nr1d2, Zfp119a, Casd1, Fcho2, Rbm41, Rb1cc1, Wdr93, Adam10, Acsm2, Tor4a, Gm20939, Arhgap5, Cdh6, Fam78b,
Pcdha9, Pitpnm3, Rasa1, Eln, Isl1, Nalcn, Foxd1, Eya2, Phgdh, Kcnv2, Scg3, Myh3, Tbc1d9, Mreg, Cd160, Ccbe1, Mxd3, Zfp944, Tmsb15b1, Zfp712, Lzts3, Ndst3, Crhr1, Zfp62, Plcxd3,
Cpd, Slit2, Nol4, Nefl, Hrg, Rasgrf2, Ly75, Cdc20, Prr14l, Fli1, Lynx1, Zfp51, Ddx3x, Neurod1, Ushbp1, Maob, Lamp5, Sgcz, Cd68, Mc4r, Dsel, Aire, Ccnb1, Nhlh2, Lrrcc1,
Lcorl, Spag8, Pdgfd, Crhr2, Zfp715, Spink2, Nqo1, Met, Ece1, Sec16b, Egr2, Klhl41, Pcmtd1, Kidins220, Gcnt1, Unc5d, Ap5b1, St8sia4, Zfp955b, Crip3, Cct8l1, Dpy19l4, Filip1l, Ppfia2, Arhgap29,
Dnaaf3, Gna14, Usp32, H2-T13, Kif27, Ush2a, Wnt2b, Cdc50a, Hs3st2, C1ql1, Ccdc33, Cmtm4, Col2a1, Adrb1, Gys2, Cabp4, Ptpn3, Mef2a, Sdk1, Or11g24, Sez6l, Kcnj5, Gfod1, Iyd, Tgfbr1,
Nptx1, Csgalnact2, Scn1a, Edem3, Fam181a, Galnt12, Olfm3, Scn3a, C4b, Pycr1, Samsn1, Itih5, Or4f54, Fxyd1, Suco, Slc25a16, Gabra5, Eif3j1, Klhl1, Sned1, Socs3, Pm20d2, Cpap, Col1a2, Smoc2,
Emilin1, Ofd1, Zfp763, Slco2a1, Npc1l1, Pllp, Syt17, Scml4, Cerkl, Sulf1, Zfp955a, Cops2, Prl8a1, Tnfaip8l1, Scube1, Ffar4, Zfp260, Morc3, Milr1, Pram1, Kcne2, Creb3l1, Dmd, Tmem184c, Rbm46
